# BRD-K43014159

Organism: Homo sapiens
Source: Harmonizome dataset LINCS L1000 CMAP Chemical Perturbation Consensus Signatures
Set type: small molecule perturbation
Association: gene-small molecule associations by differential expression of gene following small molecule perturbation
Measurement: gene expression by L1000 assay

Decreased expression (2):
KLHDC2 MTA1
